BRD-A28105619_curcubitacin I_SNGM_6.0_h_10.0_um
Homo sapiens, Harmonizome dataset LINCS L1000 CMAP Signatures of Differentially Expressed Genes for Small Molecules

Set type: small molecule perturbation
Association: gene-small molecule associations by differential expression of gene following small molecule perturbation
Measurement: gene expression by L1000 assay

Increased expression (97):
CHORDC1, C21orf91, PHYH, ENPP1, NFIL3, WAC, BAG2, ATF3, EGR1, 1060P11.3, DNAJB2, RND3, SQSTM1, JMJD6, TAF1D, ARL4A, PARP2, SRSF7, TARS1, FHL2, MSRA, UBE2E3, TRIM24, DDIT3, DMTF1,
JUNB, KIF20A, BAG3, ZNF274, PPIE, MAP1LC3B, NRIP1, SSX1, RAD23B, H1-2, UBE2S, ZNF451, CKS2, ANPEP, FOS, CCNL1, DCN, PCDH9, RLF, ASNS, PPP1R15A, H2BC8, WSB1, CRISP3, GADD45A,
TIPARP, DHX29, TBX3, KDM3A, DDX3Y, RPP38, IER5, NR1D2, ZNF586, LOC81691, NEAT1, KLF4, PPP2R3C, ATG3, HSPA6, SERPINA5, NUP98, CHAC1, TOMM34, KYNU, TREM1, HMOX1, S100A12, NDC80, FOSB,
CDKN1C, H2AC6, UPP1, RSRC2, DUSP1, UBAP2, FAM53C, JUN, GARS1, ZFP36, DNAJB1, KDM5D, GATA2, PTBP2, SLC3A2, DEFA4, TEX10, KIF2C, TENT5A, CHIC2, IFRD1, CLGN

Decreased expression (141):
CD24 ADIRF SEMA3F PTMA ID4 HBB FST SACS HEATR1 FABP5 ERLIN2 FSTL1 RAPGEF5 MYC TRIM2 B3GNT1 IFI16 PBX1 ABHD2 RNF43 PALLD SCARB2 GPX1 ATP2A2 HMGA2
TIMP3 IER3 SPARC KRT23 RNF128 TAGLN CRYBG1 LIPA ALDH5A1 POSTN CCL2 BASP1 TCF4 HERPUD1 TFRC DKK4 FGFR2 SNN TRDV3 ARL4C CLDN3 FAS SDC2 DCK F2R
NBN TRD PTPRE CRABP2 PNMA2 RIN2 CALM1 EMP1 XIST SIRPA CYB5A TMED10 GJA1 OLFML2A NEBL SOX4 HSP90B1 TRIL FKBP11 CA12 CHST15 CCND1 IGFBP3 LOXL2 LSR
SRGN NETO2 FN1 RCAN2 EFEMP1 PIN1 SPINT2 VGLL4 PDIA4 B4GALT5 DPYSL2 ARHGDIB KRT19 FKBP1A MMP7 TNFSF10 BLCAP UBE2J1 IGFBP7 PUDP OPN3 ATP6AP2 ATP1B1 SCAMP1 PDIA6
CCND2 LGALS3BP SERPINI1 FBN2 SLC1A3 LEF1 EZR IGFBP5 SEL1L3 NNMT CD99 TPD52L1 SPCS3 TUBA1A NPTN CXCR4 MAT2A AQP3 CDK2 EDN1 SPP1 RAB11FIP1 AREG PARP1 TSPAN7
AGT MXRA7 C3 LDOC1 CRIP1 PLCB1 TSPAN12 LRP4 MARCKSL1 SPRY1 FKBP1B ARMCX2 KCTD12 JCHAIN TSPAN5 THBS1
